Gene set: AA-91-XV98_10uM
Species: Homo sapiens
Database: Harmonizome dataset NIBR DRUG-seq U2OS MoA Box Gene Expression Profiles
Description: Dose=10uM, Tolfenamic acid (Novartis, 610479)
Link: https://pubchem.ncbi.nlm.nih.gov/compound/610479
Set type: drug perturbation
Association: gene-drug perturbation associations by differential expression of gene following drug perturbation
Measurement: gene expression by RNA-seq

Increased expression (1):
SAA4
